Organism: Mus musculus
Source: Enrichr library RNA-Seq Disease Gene and Drug Signatures from GEO
Set type: genes differentially expressed between conditions of a GEO RNA-seq study
Resource: http://www.ncbi.nlm.nih.gov/geo/

Up-regulated or higher (499):
Zcchc2, Erbin, Grap2, Ncoa2, Fgl2, Usp24, Nr3c1, Gcsam, Ifitm3, Acap1, Acvrl1, Mrc1, Itga4, Zmynd11, H2-D1, H2-T22, Hsp90ab1, Gvin4, Ptpa, Csf3r, Eef1a1, Irf7, Diaph1, Tanc2, Ccl8,
Gm8113, Arl14ep, Trim25, Bpgm, Nbeal2, Mfsd2b, Gbp7, B2m, Sgms1, Jak1, Osbpl3, Ppp1r21, Rps15a, Cd47, Per1, Tut7, Ddit4, Bnip3l, Bcl2, Traf3ip3, Plek, Plscr1, GM13225, Prdx6, Rps27a,
Mpo, Sgip1, Larp4b, Gstm5, Golgb1, Adar, Stat2, Egr1, Ly6e, Trnp1, Rpl30, Gbp9, Rpl21, Rps27, Rbm38, Lama5, Stat1, Gm10275, Ca2, Jmjd1c, Tspan33, Rnf128, Cyth3, Ppfia1, Cma1,
Cxcr2, Enpp5, Birc2, Rpl13a, Tent5c, Ehbp1, Pde3b, Ugcg, Tap1, Stfa3, Ifi203, C4b, Nrip1, Tor1aip2, Camp, Cyb5a, Tax1bp1, Ifit1, Tspoap1, Serbp1, Eif5b, Ncoa4, Tpt1, Vps33b, Ranbp10,
Srrm2, Nucleolin, G6pdx, N4bp2, Trafd1, Ctss, Ccnl1, Btg1, Rpl35a, Hip1r, Pik3ip1, Oas1a, Utrn, Ddx60, Oasl2, Msrb3, Eif1, Uba7, Pnisr, Tcf25, C1galt1, Arsb, Tfrc, Nsmaf, Xk,
Tapbp, Rps14, Rspry1, Cyfip2, Sipa1l1, Sp100, Nt5c2, Ilk, Zpr1, Pdcd4, Ifi27l2a, Mdga1, Socs2, Vapa, Klf6, Tcp11l2, Rad54l, Rpl7, Rpl4, Elk4, Cd24a, Fbxl5, Ctsb, Eif4a1, Rps12l1,
Cd14, Cpne7, Trip12, Nktr, Gfod1, Nme7, Slfn2, Smg1, Rigi, Sash3, Eef1b2, Akna, Osbpl1a, Pitrm1, Optn, Rhag, Cstdc4, Capzb, Slc41a3, Etfa, Akt3, Srgn, Rab27b, Itga2b, Crbn,
Piga, Clic4, Cytip, Lcn2, Glrx, F2r, Rpl23, Slc40a1, Hif3a, Parp9, Rbm5, Fcgr3, Glrx3, Susd6, Dstn, Tbcd, Adgrg1, Samhd1, Ankrd27, Dpp4, Pim1, Mcpt4, Sytl3, Ctla2a, Lyz2,
Luc7l2, Lat2, Tph1, Trim30a, Phka2, Tspan32, Tmem131, Fam178b, Sec11c, Ubb, Dnajc6, Sqstm1, Mapk14, Fabp5, Pglyrp1, Mta2, Pnp, Grn, Irgm1, Ppp1r15a, Creg1, Cxcl2, Asns, Bcor, Cux1,
Snx5, Rps3a2, Rpl10-ps3, Epb41, Idi1, Ifih1, Samd9l, H3f3b, Rpsa, Lilrb4a, Hbq1b, Aco1, Ivns1abp, Spns2, Alox5, Prkar1a, Helz2, Oas3, Idi2, Gpnmb, Shisa5, Rpsa-ps10, Sin3b, Tmem131l, Eif4a2,
Ptprj, Mbnl1, Muc13, Gns, Mxd4, Acadm, Tmx1, Arhgap45, Lilrb4b, Rpl17, Ncor1, Mdm4, Runx2, Dst, Pgm2l1, Tagln2, Ptpre, Gvin1, Slfn4, Mbd2, Arhgdib, Fgfr1op2, Chil3, Pygl, Tnfaip3,
Rb1, St7, Retnlg, Man2a2, Lgals3bp, Stfa2, Nfkb1, Hbb-bs, Reln, Far2, Dab2, Hbb-bt, Hipk3, Saa3, Elane, Arglu1, Ikzf1, Trim56, Dcaf7, Mmp8, Ackr1, Ppm1e, Oas2, Rgs18, Herc6,
Stk17b, Igtp, Cep70, Dhrs7, Hspa5, Eif5a, Ctla2b, Ubp1, Ldha, BC100530, Gm29216, Rec8, Lars2, Rps3, Rps23-ps1, Trim12c, Prkar2b, Rpl22l1, Clk1, Rac2, Cxcr4, Rps6, Stfa1, H2-K1, Abca1,
Ubr4, Ppif, Rnf213, Fnbp1, Ddx3y, Rsbn1l, Arg1, Slc38a6, Cpa3, Trim44, Lrrc8d, Lcp1, Tap2, Ctsg, Mob1b, Egln3, Rpl36a, Rpl9, Anxa1, Ripor1, Mllt3, Krabd3, Mcl1, Gata2, Capza2,
Nsd1, Cttn, Dhx58, Pla2g7, Rgs1, Itm2b, Cnbp, Adam8, Sema4d, Rpl32, Ifi47, Rps3a1, Kdm5d, Rps24, Hp, Eml5, Rab8b, Xaf1, Ptpn11, Gm15500, Slfn5, Hvcn1, Lpin2, Hipk1, Apoe,
Ubc, Etnk1, Ctse, Gm10177, H2-T24, Sdcbp, Dusp1, Jarid2, Rnf114, Selenop, Ogt, Fos, Fkbp5, Psme1, Gtpbp4, Dennd4a, Xpr1, Vamp5, Psd4, S100a6, Homer1, Rabggtb, Eps15, Ctsd, Tsc22d3,
S100a8, Clint1, Atp6-ps, Ms4a3, Thbs1, Thsd4, Plac8, Slfn1, Ralgps2, Emilin2, Als2, Map7, Hdgf, Rps18-ps6, Cd53, Cds2, Nrip3, Tgtp2, Cd63, Rpl6, Fndc3a, Ago1, Cd48, Uty, Ccpg1,
Cd177, Dtx3l, Stfa2l1, Ywhah, Treml2, Usp48, Serpinb1a, Rcsd1, Tmsb4x, Ddx24, Acsl1, Tspo2, Ccnl2, Akap13, Zfp652, Ifit3, Slc44a2, Fosb, S100a9, Wdr26, Rps6-ps4, Gvin2, Cpeb4, Zfp36l1, Man2a1,
Cdk6, Noct, AI314180, Eif2s3y, H2-Q4, Ankrd28, Galnt1, Adipor2, Med12l, Lgmn, Zfp36l2, Mff, Iqgap2, Tnrc6a, Gps2, Ubxn4, Ncoa1, Rpl14-ps1, Orai2, H2-T23, Acap2, Isg15, Por, Parp14, Mx1,
B3galnt2, Tram1, Calr, Ctsl, Zfp704, Zfp36, Runx1t1, Rtp4, Smchd1, Rsad2, Pcyt1a, Cd59a, Itk, Cadm3, Clca3a1, Tpt1-ps3, Glul, Itgae, Rsrp1, Usp18, Spire1, Irf9, Trp53inp1, Rps25

Down-regulated or lower (498):
Abca3 Abcb10 Abcb4 Abl1 Abr AC132444 AC149090 Acad9 Acer3 Acsbg1 Acsl5 Actb Actr3b Adcy6 Add1 Adgre5 Adgrl1 Aff4 Agps Akr1a1 Akt1 Aldh9a1 Alox5ap Ampd3 Anapc5
Ank1 Ankrd33b Anp32a Anp32e Ap2a1 Aplp2 Apobec3 Aqp9 Arap3 Arhgdia Arhgef1 Arhgef12 Arhgef2 Arl6ip1 Atad5 Atp13a2 Atp13a3 Atp1b3 Atp2b1 Atp2b4 Atp5f1a Atp5f1b Atp5if1 Atp6v0c Bex4
Blm Bltp3a Bmpr2 Bri3bp Btk C1qtnf12 Cracd Capg Casp3 Ccnd2 Ccr2 Cd164 Cd200r3 Cd200r4 Cd55 Cd74 Cd81 Cdc42se2 Cdk4 Celf2 Cenpa Cep250 Cep85 Ces2g Cfl1
Chd3 Chd9 Chfr Chrnb4 Chst15 Clasp1 Cnbd2 Cnot6 Col5a1 Coro1a Coro2a Coro7 Cotl1 Cpd Cpt1a Mcpt1 Crip1 Crlf3 AIM1 Cs Csf2rb Csf2rb2 Ctbp1 Ctdsp2 Ctnna1
Ctsh Cul4a Cybb Cyrib Nopchap1 Dap Ddc Ddx39b Decr1 Dek Dennd5a Dgkz Dhx9 Dnaja4 Dnmt1 Dock10 Dock11 Dock2 Dock9 Dstyk Dut Dync1h1 Edem3 Eef2 Eif2s3x
Eif4g2 Eif4g3 Eif4h Emb Eno1 Eno1b Ermap Esyt1 Ets1 Evi5 Ewsr1 F13a1 Fam3c Fcgr4 Fermt3 Fes Fgd4 Fgfr1 Flna Flnb Fn1 Fnbp1l Frrs1 Fth1 Ftl1
Furin Fus Fyn Gab2 Gas7 Gata1 Gga2 Glud1 GM10025 GM10717 GM10718 GM10719 GM10721 GM10722 Gm10780 GM10800 GM10801 GM11168 Gm13394 Gm13722 Gm17131 Gm17132 Gm21244 GM21738 GM21897
GM21962 Gm37102 Gm37515 Gm37601 Gm38356 Gm42669 Gm42785 Gm42857 Gm42927 Gm43540 Gm43960 Gm44715 Gm45038 Gm5641 Gm9843 Gnai2 Gnaq Gnb1 Gnb2 Gnb4 Gpx1 Gramd4 Grk3 Grk6 Grm6
Gsr H1f0 H2az1 Hadh Hba-a1 Hba-a2 Hcfc1 Hcls1 Hdc Hipk2 Hjurp Hk1 Hmgb2 Hnrnpa1 Hnrnpa2b1 Hnrnpab Hnrnph1 Hnrnpk Hnrnpm Htt Huwe1 Idh2 Iffo1 Ifi30 Ift80
Igha Ighg2c Ighg3 Ighm Igkc Il1rl1 Il6st Inpp4b Iqgap1 Itgax Itgb2 Itgb7 Itpr1 Itpr2 Itpr3 Jchain Kars1 Kdm6a Kdm6b Khk Kidins220 Kif1b Klf11 Klhdc8b Klhl23
Lamp1 Laptm5 Lcp2 Ldb1 Lgals3 Lgals9 Lgr4 Lims1 Lmnb1 Lmo4 Lpcat3 Lpin1 Lrp1 Ltf Lyn Macf1 Man2b1 Map3k1 Mapre1 Mast4 Mat2a Mcm2 Mcm7 Me3 Mid1
Miga1 Mkrn1 Mlec Mmp14 Mns1 Mpeg1 Mroh1 Ms4a2 Ms4a6c Msn mt-Atp6 mt-Co1 mt-Co2 mt-Co3 mt-Cytb mt-Nd1 mt-Nd2 mt-Nd4 mt-Nd4l mt-Nd5 Mthfd1 Mtpn Myadm Myc Myo1d
Myo1g Nav2 Nbea Ncapd2 Nckap1l Ncs1 Ndrg3 Ndst1 Ndst2 Ngp Niban1 Nisch Nomo1 Nono Notch2 Npl Ca1 Nsf Nucb1 Oat Oaz1 Odc1 Olfm1 Or51ab3 Osbpl8
Otulinl Pabpc1 Pabpc4 Padi3 Parm1 Parp1 Pde1b Pde1c Pfkp Pfn1 Pgam1 Pgk1 Phlpp2 Picalm Piezo1 Pign Pigq Gpi1 Pip5k1c Pirb Pitpna Pkhd1l1 Pld4 Plec Plin2 Plp2
Plxnb2 Pmp22 Pnpla8 Podxl Ppia Ppox Ppp2r5a Prdm11 Prdx1 Prdx2 Prdx3 Prelid1 Prep Prex1 Prkcd Prkcq Prl8a1 Prnp Prpf8 Prrc2a Prxl2a Psap Psat1 Psd3 Ptbp1
Ptbp3 Ptma Ptp4a3 Ptpn7 Ptprs Rab3gap1 Rab44 Rabgap1l Rac1 Rack1 Rad21 Ran Rassf4 Raver1 Rcc2 Rcor1 Rdx Rere Rpl10-ps1 Rpl29 Rpl36 Rpl41 Rpl8 Rplp0 Rplp1
Rplp2 Rps12 Rps16-ps2 Rps2 Rps2-ps10 Rps26 Rps26-ps1 Rps29 Rps5 Rps6ka2 Rps8 Rps9 Rrm1 Rtn3 Runx1 S100a10 Samd14 Sapcd1 Scarb1 Sccpdh Selenbp1 Sema4a Sgk3 Sh3bgrl Shank3
Sik3 Sirpa Ski Sla Slc12a6 Slc22a3 Slc25a5 Slc29a1 Slc2a1 Slc2a3 Slc7a8 Smarca4 Smpdl3a Sod1 Sord Sox4 Sptan1 Srrm1 Srsf3 Stat5b Stmn1 Syngr2 Szt2 Taok3 Tbc1d24
Tbc1d8 Tbpl1 Tcp1 Tenm4 Tent5a Tet2 Tet3 Tgfbi Thrap3 Tia1 Tifab Tkt Tln1 Tmbim6 Tmem64 Tmem72 Tmpo Tom1l1 Top2a Top2b Topbp1 Tpi1 Tpm3 Tram2 Ttyh3
Tuba1a Tuba1b Tubb5 Tubb4b Txnip U2af2 Ube2i Ucp2 Uhrf1 Unc119b Vcan Vim Vps13c Wasf2 Wsb1 Xpnpep1 Ybx1 Ywhab Ywhae Zfp488 Zmiz2 Zfp697

Gene list: AEMeis2 Bone marrow GSE81329
Study: GSE81329
